Gene list: BRD-A28219573
Species: Homo sapiens
Database: Harmonizome dataset LINCS L1000 CMAP Chemical Perturbation Consensus Signatures
Set type: small molecule perturbation
Association: gene-small molecule associations by differential expression of gene following small molecule perturbation
Measurement: gene expression by L1000 assay

Increased expression (210):
RPIA, ATP2B3, TFAM, SPRING1, LZTFL1, MAX, TMEM183A, RAB14, KPNA2, ACTR5, KCNQ3, ATOH1, OLA1, DLST, SLC24A3, AHSP, DNM3, MARCHF2, GLRX5, BTBD1, USP39, HIF3A, AKIRIN1, CD1C, PAK3,
HHEX, SLC4A1, ARPC5L, KIFC1, RAP2A, ALAS2, RGS6, BIRC5, MYL1, SLC25A38, MOAP1, KIF3A, RPS28, RETN, GID8, MS4A3, CEBPA, GLE1, UBE2N, SCNM1, CPE, BCL7A, DNAJC6, EPHA4, SUB1,
TMEM9B, COL4A4, EPB42, SREK1IP1, HSPA14, ACVR2B, TBX19, ASNSD1, SYP, USPL1, MKI67, POLR1F, GABRD, PHYHIP, RAB35, KIF5A, CLPTM1, BTNL3, CDK1, MTF2, RNF138, RLIG1, CALB2, PAXBP1, DCP1A,
ICAM4, BRINP2, RAB11FIP1, DMTN, CCDC15, TIPRL, HAT1, PIP5K1B, NCAPH, GPX3, LY86, RTN3, SPP1, TBC1D8B, TRAF6, LRRFIP2, ZFHX2, STMN4, PCSK1N, RETSAT, APOC2, SULT4A1, DBH, DDIT3, CCNT1,
NMB, GOLGA7, TUSC2, RBM38, CADM3, PIP5K1A, MTPAP, ODC1, CHMP1B, RIGI, PLPBP, CA8, PHOX2B, DNAJC7, GRIN1, CCL14, RFK, INPP5A, DPP6, ING3, TMCC2, PDSS1, ERP44, HAND2-AS1, CHRNA10,
APMAP, SSR3, ATP1A3, SLC66A2, PIK3R1, IFI6, SNCA, TESC, DGCR5, IL33R, GPR50, CCT7, LSM14A, PEBP1, USP14, SLF2, CDX2, STRN, PHKG2, CCNJ, KIF15, DNAAF5, NSMF, SLC7A6, SAA4,
MDH2, UBE2S, SULT1A1, SLC27A2, FOLR2, YKT6, TUBB4B, RANBP6, PPIG, MAP3K13, CENPA, CDKN2D, KCNIP2, BORA, DSCAM, RMC1, CHUK, SLC17A5, IGSF1, NEUROD6, PRPS1, BCORL1, HPD, KLHL29, HS6ST1,
PSMC4, DEPDC1, IFI27, HOXD10, CHAT, AGO3, HOXA5, AGT, RPS6KB1, ARL8B, ABRAXAS2, GIT1, VCPIP1, RCN2, ZNF124, SLC2A9, XK, PARM1, MGAT4A, ZSCAN5A, TPSG1, ASIC2, PUS3, RNASET2, DNAH3,
RNASEL, DAPK2, YTHDF1, TNFRSF10D, CFAP20, UTP20, HCCS, KRR1, MKRN2, KLHL27

Decreased expression (219):
SPG11, PDZRN3, FOXF2, GABRR1, DDX17, ZNF532, ABCG1, ERBB3, SPG21, IFI16, ROR1, MLPH, RAP1A, RTL8A, DUSP5, S100A4, ARHGEF2, ENAH, PRKD1, SEMA3C, SEMG1, RGS20, SKIC3, RSF1, ADGRG1,
N4BP1, TP63, FBLN1, PTPRG, IGF2R, MTMR7, P2RY10, POPDC3, MED12, FHOD3, TCF12, PRDM5, SNAI2, EFS, TMEM109, NCOR1, PSMB8, CYLC2, NFATC1, AMIGO2, TMCO6, WIZ, UFC1, LRP4, VPS50,
DCTD, AHNAK, PIEZO2, ESRRG, PSG3, DGKA, TRAPPC11, CACNA1C, RFPL1S, MCCC2, ATP6V0E1, HECW1, SH3BP4, PTH2R, ASCC3, PLPP2, TMEM258, DENND5B, PXN, VPS52, NBR1, ACVR1, RGL2, KCNB2, SSPN,
RTN4, RASA1, KNL1, METTL25B, ITPR3, OARD1, WWP1, NPR2, ALG13, IBTK, IL27RA, SLC12A6, DLX4, UBASH3A, IGF1R, PRKAR1A, MUC1, TM4SF1, TBC1D9, GBP2, FLOT1, ECH1, SPTLC3, MAGEA12, NBL1,
TMPRSS15, ADAMTS20, TAS2R8, RUNX1T1, CAPZA1, SSR2, RAB5B, ERBIN, KRT14, ITGA5, TMEM208, AFDN-DT, LAMA4, FBXL5, TCP11L1, TPTE, SMC1A, FXYD5, ADCY10, FOLH1B, MAP2K7, ZNF112, C22orf46P, AFAP1, ACP3,
TSBP1, SLC35E2B, HSPA1A, ZNF613, SMARCC2, PLXNC1, HDAC9, LAMB4, CTSL, WLS, TMOD2, USH2A, SOX30, PPIEL, DPYD, ITGA10, MAGEC1, S100A11, BBIP1, DYM, CBX1, SOX15, AARSD1, KCNN4, ADAM12,
HARS2, DMP1, HNRNPR, MPPED2, RUFY2, RFPL1, ZNF268, ORAI3, MMP27, KRTAP9-9, MTMR3, ZNF287, SGCG, GABRB3, PKM, GAPDHS, ZMYND8, IGFBP6, KCNV1, DOCK10, RECK, PLEKHA6, KRT17, ZNF804A, CYSLTR1,
PTPN13, SPON2, FEZF2, DSG2, NOTCH2, CBX5, FGF12, DPEP3, PCBP1, ITGB5, ZBTB3, ZNF280D, CHAC1, HSPB3, MYO3A, NPY2R, TRIOBP, CRYBG1, SEMG2, PTBP2, CTDSP1, CSN2, FHL2, TMEM131, TJAP1,
ADNP, WNT2B, PLPPR1, UNC93A, GRK4, STXBP5L, GLI3, CAVIN3, GRID2, GNG12, LINC01278, NEMF, SOX13, RPGRIP1, MAGEA1, ATP5PB, PHLDA1, BLTP1, NCOR2
